Organism: Homo sapiens
Source: Enrichr library LINCS L1000 Chem Pert
Set type: genes differentially expressed after treatment with a drug or compound
Resource: https://clue.io/

Up-regulated or higher (67):
ABAT ACTG1 AK2 AKT1 ANP32A AP2S1 ARHGEF3 ASRGL1 AURKA C2CD5 CAV2 CAV3 CBLL1 CCDC86 CCL25 CD244 CDH3 CDKN2D CFH CHMP4A COL8A2 COPZ2 CPA4 CPED1 CYP2A7
DCAF10 DDX18 DHRS7 DICER1 DYNC2LI1 EDA EDEM2 EHD2 EI24 EIF1AX ELAC2 EPOR FBXL12 FERRY3 FOXC2 FUS GPD2 GRID2 GYS1 HACD3 HEMK1 HLF HSD17B11 HSP90B1 HSPH1
HTRA2 JUN LAP3 MAIP1 MNAT1 MVB12B NOS3 P4HA2 PKP3 PTK2B SHB SMNDC1 TAF1A UBE2C UBQLN2 UNC93B1 ZNF512B

Down-regulated or lower (21):
- ADCK2 (aarF domain containing kinase 2)
- APOA1 (apolipoprotein A1)
- B3GALT1 (beta-1,3-galactosyltransferase 1)
- BCLAF1 (BCL2 associated transcription factor 1)
- CDC16 (cell division cycle 16)
- CHEK2 (checkpoint kinase 2)
- CNOT4 (CCR4-NOT transcription complex subunit 4)
- COL16A1 (collagen type XVI alpha 1 chain)
- COL1A1 (collagen type I alpha 1 chain)
- COX7C (cytochrome c oxidase subunit 7C)
- CPA2 (carboxypeptidase A2)
- DENND4C (DENN domain containing 4C)
- DNAJB6 (DnaJ heat shock protein family (Hsp40) member B6)
- HROB (homologous recombination factor with OB-fold)
- IL16 (interleukin 16)
- JMJD7 (jumonji domain containing 7)
- KIFBP (kinesin family binding protein)
- LDHC (lactate dehydrogenase C)
- LPGAT1 (lysophosphatidylglycerol acyltransferase 1)
- NGRN (neugrin, neurite outgrowth associated)
- PUF60 (poly(U) binding splicing factor 60)

Set: CPC006 A375 6H-ro 28-1675 ?-160.0
